Gene set: Flutamide_CHP-212
Species: Homo sapiens
Database: Harmonizome dataset Tahoe Therapeutics Tahoe 100M Perturbation Atlas
Description: Flutamide perturbation in CHP-212 cell line (Tahoe Therapeutics)
Set type: drug perturbation
Association: gene-drug perturbation associations by differential expression of gene following drug perturbation
Measurement: gene expression by RNA-seq

Increased expression (100):
- IGF2 (insulin like growth factor 2)
- AKAP12 (A-kinase anchoring protein 12)
- SOS1 (SOS Ras/Rac guanine nucleotide exchange factor 1)
- PLAT (plasminogen activator, tissue type)
- CDH10 (cadherin 10)
- FAM13A (family with sequence similarity 13 member A)
- EEF2 (eukaryotic translation elongation factor 2)
- GBE1 (1,4-alpha-glucan branching enzyme 1)
- SLITRK6 (SLIT and NTRK like family member 6)
- WDR45B (WD repeat domain 45B)
- NFAT5 (nuclear factor of activated T cells 5)
- MEIS2 (Meis homeobox 2)
- DST (dystonin)
- FNBP1 (formin binding protein 1)
- ZNF292 (zinc finger protein 292)
- MEF2A (myocyte enhancer factor 2A)
- NFE2L1 (NFE2 like bZIP transcription factor 1)
- STC1 (stanniocalcin 1)
- DDIT4 (DNA damage inducible transcript 4)
- MAP1B (microtubule associated protein 1B)
- GDF15 (growth differentiation factor 15)
- LIMCH1 (LIM and calponin homology domains 1)
- SPTBN1 (spectrin beta, non-erythrocytic 1)
- PGK1 (phosphoglycerate kinase 1)
- LGR5 (leucine rich repeat containing G protein-coupled receptor 5)
- STARD4 (StAR related lipid transfer domain containing 4)
- POFUT4 (protein O-fucosyltransferase 4)
- HELZ (helicase with zinc finger)
- RBPJ (recombination signal binding protein for immunoglobulin kappa J region)
- NDRG1 (N-myc downstream regulated 1)
- RGS4 (regulator of G protein signaling 4)
- ZBTB20 (zinc finger and BTB domain containing 20)
- PTPRD (protein tyrosine phosphatase receptor type D)
- BNIP3L (BCL2 interacting protein 3 like)
- HSP90AB1 (heat shock protein 90 alpha family class B member 1)
- PFKFB4 (6-phosphofructo-2-kinase/fructose-2,6-biphosphatase 4)
- CD36 (CD36 molecule (CD36 blood group))
- FTH1 (ferritin heavy chain 1)
- HIF1A (hypoxia inducible factor 1 subunit alpha)
- ITPRID2 (ITPR interacting domain containing 2)
- TOB1 (transducer of ERBB2, 1)
- MTUS1 (microtubule associated scaffold protein 1)
- FMN1 (formin 1)
- PCBP3 (poly(rC) binding protein 3)
- ARRDC3 (arrestin domain containing 3)
- REV3L (REV3 like, DNA directed polymerase zeta catalytic subunit)
- ASCC3 (activating signal cointegrator 1 complex subunit 3)
- PDE3A (phosphodiesterase 3A)
- IGFBP4 (insulin like growth factor binding protein 4)
- YTHDC1 (YTH N6-methyladenosine RNA binding protein C1)
- ABCA5 (ATP binding cassette subfamily A member 5)
- PHLDA1 (pleckstrin homology like domain family A member 1)
- ZMIZ1 (zinc finger MIZ-type containing 1)
- TPR (translocated promoter region, nuclear basket protein)
- GULP1 (GULP PTB domain containing engulfment adaptor 1)
- COL3A1 (collagen type III alpha 1 chain)
- MMP2 (matrix metallopeptidase 2)
- ZFC3H1 (zinc finger C3H1-type containing)
- FNIP1 (folliculin interacting protein 1)
- PPARG (peroxisome proliferator activated receptor gamma)
- AMOTL1 (angiomotin like 1)
- HAND2 (heart and neural crest derivatives expressed 2)
- NUP58 (nucleoporin 58)
- UBAP2L (ubiquitin associated protein 2 like)
- CSDE1 (cold shock domain containing E1)
- SSH1 (slingshot protein phosphatase 1)
- HILPDA (hypoxia inducible lipid droplet associated)
- PTEN (phosphatase and tensin homolog)
- LIFR (LIF receptor subunit alpha)
- ARHGAP5 (Rho GTPase activating protein 5)
- SCD (stearoyl-CoA desaturase)
- ITGA1 (integrin subunit alpha 1)
- PABPC1 (poly(A) binding protein cytoplasmic 1)
- CERK (ceramide kinase)
- ARHGAP9 (Rho GTPase activating protein 9)
- ZNF148 (zinc finger protein 148)
- MBNL2 (muscleblind like splicing regulator 2)
- YEATS2 (YEATS domain containing 2)
- BTG1 (BTG anti-proliferation factor 1)
- DAND5 (DAN domain BMP antagonist family member 5)
- NKTR (natural killer cell triggering receptor)
- SLC38A1 (solute carrier family 38 member 1)
- RAB30 (RAB30, member RAS oncogene family)
- KIF5B (kinesin family member 5B)
- ADGRG6 (adhesion G protein-coupled receptor G6)
- SOX9 (SRY-box transcription factor 9)
- PRPF3 (pre-mRNA processing factor 3)
- RBMS1 (RNA binding motif single stranded interacting protein 1)
- EPHA3 (EPH receptor A3)
- CAB39 (calcium binding protein 39)
- EYA1 (EYA transcriptional coactivator and phosphatase 1)
- LAMC1 (laminin subunit gamma 1)
- HSPD1 (heat shock protein family D (Hsp60) member 1)
- PSD3 (pleckstrin and Sec7 domain containing 3)
- CLTC (clathrin heavy chain)
- RNF145 (ring finger protein 145)
- CD46 (CD46 molecule)
- PCDH9 (protocadherin 9)
- UBA6 (ubiquitin like modifier activating enzyme 6)
- TMED2 (transmembrane p24 trafficking protein 2)

Decreased expression (100):
LSAMP, PTMA, VCL, NALF1, RPL23, EXT1, NRG1, HSP90B1, RBMS3, HNRNPH1, RPS6, THSD4, HNRNPC, HSPA5, RPL38, TPT1, TMSB10, ZSWIM6, LUC7L3, TEAD1, RPL34, RPL19, RPLP1, TPM1, LPIN1,
PRKCA, ZNF804A, NPAS2, LPP, HNRNPA2B1, ZFAND3, RPS24, AK1, DDX5, RPL26, EIF2AK2, ACTG1, BCAS3, MSI2, EXOC4, ARID1B, COL1A1, TRPS1, FRMD4A, MED13, CDK12, RPL31, HDLBP, CEMIP, INTS6,
RPS19, RBM39, H3-3B, BMPR2, LINGO2, RPS25, UNC5C, NUCKS1, HSP90AA1, DLG1, GREM2, IMMP2L, RABGEF1, DACH2, IER3, RBM25, EFNA5, RPL35A, KCNQ5, CUX1, CNTN4, RPL36, DSTN, VMP1, RPS11,
SAMD4A, MYH9, KCNT2, ZNF609, ASPH, RPS23, MAML2, TRMT11, DHX9, PARP14, ATXN1, EGFR, RPL12, RPS8, MCL1, ARID4B, SMAD3, SRPK2, SEPTIN7, SMURF1, IGF1R, RPL9, PDZRN3, UBE2B, CAMK1D
